Organism: Homo sapiens
Source: Enrichr library L1000 Kinase and GPCR Perturbations
Set type: genes differentially expressed after knockdown, knockout, mutation or overexpression of the named gene
Resource: https://clue.io/

Up-regulated or higher (300):
NACA2, RPS19, TRPC2, IGF2-AS, GPR157, DELEC1, CLCN6, NCOR2, ARMH3, KCNIP2, BRDT, MAP2K5, H2AC16, FCGR1A, RRN3P1, MEAK7, ADAM30, MAN1A2, LOC100130354, RANBP17, CCDC40, H4C13, ADRA1A, MYO7B, VPS53,
ANKRD7, CACNA1G, GCM1, ICMT, CPT2, GARNL3, CTAGE11P, PRCC, TRAPPC3, MCF2, MEF2D, ZBTB7C, MTRF1L, FAM224A, PHAF1, NPHP4, BTBD7, OR2H1, FAM182B, RBMXL2, HOXB8, FSCN2, SLC25A42, GADD45GIP1, RNF32,
SNCG, USP53, DCAF4, CDKN2D, RAP1GAP, RNF8, ATP2B2, MAG, TTLL5, SSTR1, CDH20, H4C1, STAMBP, WNK1, ETV3, KDM4A, DYM, S1PR2, GPR85, ATP1A3, PRKCG, ANKS1B, RAB40A, FAH, RPS10,
CCDC92, NHERF2, HYMAI, MAPK4, RNF34, BAG5, S1PR5, LOC100507164, RNF17, SLC1A6, METTL2B, B9D2, DLGAP1, GPR107, NRIP2, ASAP1-IT1, OPA3, FGF18, PEX5, ZNF550, EIF4E2, TACR1, PTPN1, FRYL, PDE12,
RPA4, STK16, PCCA, GRM1, DRD3, DNAH17, TLX2, IFT54, GRAP2, NPC1, CCP110, ZBTB14, MBL1P, CACNA1E, BAX, H2AC15, NYX, SCRN1, FEZ2, DLX6, PDZD7, EBLN2, ADORA1, CDK5R1, HERC4,
STX6, TEX12, DTNB, TAF5L, FAM182A, H4C2, CERNA1, SP3P, SLC9A2, LDHAL6B, ZXDB, PDGFB, SHH, GPR135, OXCT2, H3C1, DCAF13, GPR162, GRK4, TREH, KCNC1, DMPK, ASMT, DDR1-DT, MAGEB3,
CDH8, JHY, MTOR, PHKG2, TLE6, PDCD6, RUNX1, TAS2R14, ISG20L2, RTF2, ZNF385D, TAOK2, CROCCP3, ABCD2, H2AC4, H2AC13, MGAT3, PCDHB17P, NEU2, ACOT11, BRSK2, ROS1, SLC16A3, TCEA2, TAF4,
CDK13, CCDC33, VPS13C, LOC100287483, TIPARP, POMT1, FAABTP, EXTL1, CNGB1, KLRA1P, TSGA10, H2BC3, MBTD1, NDUFAF7, CCT8, CCT8L2, CDC14A, GRIN2C, DDX49, MTNR1A, DENND2D, FLJ42627, LOC100287387, ATRX, DRD4,
REPS1, ZNF749, PPIAL4A, TSKS, LPAR2, SQSTM1, ABCA2, H2AC17, N4BP2L2-IT2, STMN3, HMCES, ZNF3, PKNOX1, PCDH11Y, LHX5, AANAT, AGAP2, MTMR10, GNAT2, PGK2, CREBBP, ZNF484, PCDHGA1, CMKLR2, SLC18A3,
NRXN2, HARS2, CACNG2, PPARA, PDHA2, ART4, ADRA2C, EMX1, TTTY2, ZBTB7A, TRAPPC10, AKAP4, BTNL2, NOX1, LCMT2, SPATA31C2, KIF26B, FAF2, KLHL20, TNKS, TEX13A, RNMT, ANKMY1, CDC42BPA, RPS24,
TRIM3, H3C8, ROM1, EEF1A1, ITGA2, SLC6A2, RPS18, ZHX3, TAF7L, TNP2, NSUN7, SYF2, CTIF, LMAN2, MECP2, ZNF440, BBS9, PCDHGA11, MTUS2, NOP14-AS1, CRX, TSC22D3, RER1, WSCD2, MAGIX,
SEMA7A, SLC26A1, CASS4, SHCBP1L, VPS13B, FLJ13224, LOC57399, PPIA, R3HCC1L, GRM5, NR5A1, UBE3A, HOXA6, ABCG4, FBXO24, VHL, CAPN11, PIK3R3, DDX4, NPHS1, INTS3, ZNF79, POU3F3, ZGPAT, GP6

Down-regulated or lower (300):
RPS27, PKD2L1, CASP3, TUB, CDT1, SLC30A5, RAX, CNGA3, RNF122, CETN1, HMGXB3, TESPA1, CHRNB3, MCM2, RPS29, FTH1P5, TTC21B, FOSL1, NXPH3, CHRNA4, AARS1, MOS, SPN, HLA-DOA, POU6F1,
SSX7, OR10H2, PSG11, TRAPPC11, DIPK2B, AGFG2, GUCY1A2, SPAG11A, SEC13, AVPR1B, EIF4EBP1, RPS13, CDK1, KIR2DS3, HHLA1, POLDIP3, FOXE3, BAIAP2L2, ZP2, ADCY2, VIM, THTPA, TFAP4, TRPM8, TMEM109,
MTMR8, CRYBA1, ZIC4, NCAPH, KSR1, CCDC57, ODAD2, TOP3A, GJA8, TAAR3P, CDK20, ZNF613, FGF16, E2F6, SMYD5, DCHS2, LOC100129648, BRIX1, ATF7, MBD4, SEMA6C, E2F4, OR7A17, MCM3, AURKB,
TRMT61A, RPN1, PAK4, UBE2L6, CRYGA, ARHGEF38, LOC100506571, TRAIP, PAX9, TNNI3K, SARS2, TBR1, GLRA1, AZGP1P1, JAK3, ANGPT4, PYGL, SIRPB1, TCP10L3, LOC100505870, IGHG1, PLSCR1, HLA-DRB6, BUB1, REST,
TBX6, GAST, IL17RC, WDR62, MTERF3, HLA-DRA, GBX1, GABRG3, GUCY1B2, HCN4, ABHD10, ID2B, CACNG1, MUC8, PCNA, PAXBP1, RBM19, LRRC14, DOK3, FBXO40, ZNF287, ABCC9, SPR, NOS1, ZFP30,
GTF2A2, GLP1R, CASR, CENPC, GRIA3, PCDHB1, IL3, TP53I11, NCLN, FHL3, CIITA, SLC19A1, PCCB, H2AX, MTNR1B, RPL27, PHEX, CDK19, MIER2, RPS15A, HLA-DPA1, AP5S1, FGF23, PDPR, OR2J3,
CYP2C19, P2RX6, NFRKB, CNGB3, SIGLEC5, PSMB2, PIMREG, IL5RA, OR52A1, NTN1, MCM10, ABCC8, DIAPH3, FIS1, FTL, OPN1SW, GP2, TNK1, RPL19, CD58, TIMELESS, THOC5, C14ORF56, TINF2, ZNF280A,
MASP1, MUC3A, RBBP9, CEACAM4, PAX3, ATP1B4, EXOSC1, RFPL3, IST1, HECW1, CHST4, PAX1, DDX10, TROAP, ZMAT4, SPART, TAFAZZIN, WRAP53, IL17A, DBR1, OCM2, SOX2, IL36R, NUDT13, ECH1,
LMAN1L, CDC25B, RPA2, USH2A, PAPOLB, GHRHR, ERCC6L, OR2S2, IL9, UBOX5, ERCC8, GRM2, ZNF35, CCNP, LRRN2, EMSY, ZKSCAN3, MKRN3, ELK4, KIAA0586, FBXW10B, ADPRH, ICE2, NR6A1, GAL,
P2RY4, GET1, PART1, OPRM1, IL22, GLRX, PCYT1A, SLC25A30, AMHR2, ZNF442, SMIM2, IGHMBP2, PARP2, NEUROD4, SPACA1, CRTC1, CASC3, HLA-DRB1, PKMYT1, GPR31, IKZF2, CDX4, AKIRIN2-AS1, KIF2C, GNPDA1,
HAUS5, NUCB2, KIR2DL1, OR2B6, GPR50, BIRC5, VPS28, XYLB, TWF2, HLA-DMA, CCDC134, SARDH, TBL1Y, RPL30, RASSF9, UBC, CBL, MS4A2, VAMP4, RIC3, ZNF518A, DDX28, SDR39U1, SP1, S100A6,
HGH1, C1orf159, RARG, GRK2, CHRM4, SEC24D, SLC22A14, KDM8, AOC4P, NDUFAF5, NPY2R, KCNQ3, NEMF, SIGLEC7, MSR1, DCLK2, ITGAE, ZNF280B, KRTAP2-4, RRP1B, PSME1, GVINP1, RND2, LMTK2, HTR7

Gene list: NR2F1 knockdown 96h A375
